CRCGN010_HEPG2_24H:B17
Homo sapiens, Harmonizome dataset Carcinogenome Chemical Perturbation Carcinogenicity Signatures

indole 2.51 um perturbation at 24 h in HEPG2 (Carcinogenome)

Set type: small molecule perturbation
Association: gene-small molecule perturbation associations by differential expression of gene following small molecule perturbation
Measurement: gene expression by L1000 assay

Increased expression (24):
- MLLT11 (MLLT11 transcription factor 7 cofactor)
- GATA3 (GATA binding protein 3)
- NUDT9 (nudix hydrolase 9)
- CXCL2 (C-X-C motif chemokine ligand 2)
- HERC6 (HECT and RLD domain containing E3 ubiquitin protein ligase family member 6)
- CHMP6 (charged multivesicular body protein 6)
- STIMATE (STIM activating enhancer)
- CSK (C-terminal Src kinase)
- ABCC5 (ATP binding cassette subfamily C member 5)
- GPATCH8 (G-patch domain containing 8)
- RRAGA (Ras related GTP binding A)
- MAST2 (microtubule associated serine/threonine kinase 2)
- P4HTM (prolyl 4-hydroxylase, transmembrane)
- HLA-DMA (major histocompatibility complex, class II, DM alpha)
- MYLK (myosin light chain kinase)
- ZFP36 (ZFP36 zinc finger CCCH-type)
- ABHD6 (abhydrolase domain containing 6, acylglycerol lipase)
- LCN2 (lipocalin 2)
- MCUR1 (mitochondrial calcium uniporter regulator 1)
- PNKP (polynucleotide kinase 3'-phosphatase)
- NOTCH1 (notch receptor 1)
- MAP7 (microtubule associated protein 7)
- GSTZ1 (glutathione S-transferase zeta 1)
- SLC75A1 (solute carrier family 75 member 1)

Decreased expression (37):
ST6GALNAC2, DNAJA3, MAPK13, ZMIZ1, ITFG1, SLC7A5, TRIB3, ELAC2, IDH1, RPS4Y1, CDKN1B, LDHD, UGDH, ZDHHC6, DUSP6, PEG10, NRIP1, DNM1L, VDAC1, TLCD3A, OXA1L, RGS2, SCAND1, TLR4, C2CD5,
HMGCS1, YME1L1, PPOX, NUP85, GABRD, CRELD2, USP6NL, ZNF586, SLC1A6, ADAM11, CDIP1, GRM4
